Organism: Homo sapiens
Source: Enrichr library LINCS L1000 Chem Pert
Set type: genes differentially expressed after treatment with a drug or compound
Resource: https://clue.io/

Up-regulated or higher (16):
- APRT (adenine phosphoribosyltransferase)
- AVEN (apoptosis and caspase activation inhibitor)
- CDC14A (cell division cycle 14A)
- CPSF7 (cleavage and polyadenylation specific factor 7)
- CRY2 (cryptochrome circadian regulator 2)
- DPT (dermatopontin)
- EDA (ectodysplasin A)
- ERG28 (ergosterol biosynthesis 28 homolog)
- FKBP1A (FKBP prolyl isomerase 1A)
- FN1 (fibronectin 1)
- ICAM3 (intercellular adhesion molecule 3)
- IDH3G (isocitrate dehydrogenase (NAD(+)) 3 non-catalytic subunit gamma)
- MSH6 (mutS homolog 6)
- NPAS2 (neuronal PAS domain protein 2)
- PTK2B (protein tyrosine kinase 2 beta)
- WASHC3 (WASH complex subunit 3)

Down-regulated or lower (2):
ACSF2, GPRASP3

Set: CPC006 HT29 6H-troglitazone-10.0
